Organism: Homo sapiens
Source: Enrichr library Disease Perturbations from GEO
Set type: genes differentially expressed in disease samples or models against controls
Resource: http://www.ncbi.nlm.nih.gov/geo/

Up-regulated or higher (304):
VBP1, HDGF, RBBP7, MT1H, PLOD2, KRT17, MIR21, SPP1, KARS1, RAB5IF, KCMF1, HMGB1, MIR1244-3, VAPA, HLTF, CDKN2A, WFDC2, H1-0, MT2A, HNRNPA2B1, ISG15, LAPTM4B, COL11A1, TAP1, SMC4,
ALDOA, UQCRH, RPL23A, U2AF1, PRC1, TOP2A, MIF, SET, PFN2, RFC4, TIMP1, TNFSF10, HLA-A, SPINT2, H2BC12L, HNRNPAB, RPS20, ZNF721, FN1, IFI16, CREG1, BZW2, IGLV1-44, DTL, TMSB4X,
GMPS, TMEM106C, PCLAF, PSMD14, MT1X, NFE2L2, MCM7, SERPINE1, PRDX4, PSMD2, CEACAM5, XPO1, EPCAM, PSMB4, DSG2, CLEC2B, MUC4, PTTG1, ADM, RAC1, PKM, NOMO2, SFN, UBE2S, PSMA7,
FAT1, H2AC19, IGLC7, PCNA, PSMB2, EIF4EBP1, YWHAQ, HMGN2, RPS4X, RPL36A, S100A2, EIF4A2, SNRPB, ARPC5, TPI1, NUSAP1, UBD, JTB, NAA50, SSR2, SNRPG, UBE2C, S100P, MCM6, PGAM1,
DUT, HSPA2, OLA1, GPR87, ARPC1B, BASP1, POLR2H, SLC38A1, KRT18, RRM2, ACTG1, SDC4, RPL37A, GGCT, CNOT7, TGFBI, PDIA3, CEBPD, PSMB9, IFITM1, GPX2, IFITM3, RPS19, RPL39, PTMAP5,
PABPC3, RPN1, ENO1, PGK1, MRPL3, HILPDA, MDH1, CDK4, COX6A1, PRKCI, DEK, NME1, PPT1, AKR1C2, FZD6, LGALS3BP, H2AZ1, CKS1B, IGL, SLC25A5, PDIA6, MORF4L2, KPNB1, LAMP1, MEA1,
HOXD4, S100A11, ZWINT, APOL1, SLC2A1, IDO1, COPB2, TPT1, CFL1, MELK, HSPD1, HUWE1, ERH, MTHFD1, EIF3CL, KRT5, PLSCR1, PSMA6, MTHFD2, HLA-F, PSME2, TARS1, PFDN2, TUBA1B, IFITM2,
S100A6, SRSF2, CYAT1, WARS1, ATP1B3, TAGLN2, GAPDH, ARL6IP1, NDUFB4, ASS1, ARPC1A, MSN, MMP1, CCT3, BEX3, H1-2, RPL37, CXCL13, MLLT11, HIF1A, YBX1, IFI30, CEBPB, NDUFB5, CTSC,
CCT5, H2BC12, ATP1B1, CSNK2B, NPIPB5, KPNA2, FXYD3, HBA1, SEM1, IGSF1, KRT23, B2M, PTMA, AP2S1, PTGES3, RPS18, SUMO2, ANP32B, CDH3, UBA1, NONO, RTRAF, C3, MEST, RPL41,
RAB13, PDCD10, SAT1, RPL24, AP2M1, HMGB2, CDC25B, ERMP1, NOTCH2NLA, CIAO2B, RPL28, HPRT1, HMGB3, TUBB, LOC652493, IGHG2, S100A10, CA2, BCAP31, FTL, HSPA1A, GLYR1, HNRNPA1P10, H3P6, IGFBP3,
SLC39A6, CXCL9, TMSB10, MCM3, CDK1, NDUFS6, RPN2, MMP9, GMNN, KRT19, LDHB, PFKP, DDIT4, NDRG1, CLIC1, MMP12, SNRPF, CYTL1, ADAR, RAN, CCNB2, POSTN, TFRC, CXCL10, KRT14,
BST2, AKR1C1, TOPBP1, CCT4, HSP90AA1, NME1-NME2, IGKC, MCM2, BUB3, MKNK2, GNB1, RBP1, IGK, SLC6A8, FTH1, RAB31, PSMB3, CKS2, PSMC1, HDAC1, LDHA, GSTO1, TRMT5, CXCL8, TMPRSS4,
GPI, TYMS, GNG5, FTH1P5

Down-regulated or lower (296):
A2M, ACAT1, ACTA2, ACTB, ACTG2, AEBP1, AHNAK, AHNAK2, AKR1B10, ALDH2, ANXA1, ANXA8, APOD, AQP1, AQP3, ARID5B, ARL6IP5, ASPN, ATF3, ATP5F1A, ATP5ME, ATP5MG, ATP5PD, ATP6V1F, BHLHE40,
C1R, C1S, CALM2, CALML3, CAV1, CCL14, CCL2, CCN1, CCN2, CCN5, CCNI, CCNL1, CD24, CD59, CD81, CD9, CFD, CIRBP, CLCA2, CLCA4, CLIC3, CLTB, CNN1, COL3A1, COL6A2,
COL6A3, COXFA4, CRABP2, CRCT1, CRNN, CRYAB, CSRP1, CSTA, CSTB, CTSK, CXCL12, CXCL14, DBI, DCN, DDX5, DEFB1, DEFB4A, DES, DNAJB1, DSG1, DSG3, DSP, DSTN, DUSP1, DYNLL1,
EEF1B2, EEF1G, EGR1, EIF1, EIF3E, EMP1, EPHA2, FABP4, FABP5, FAU, FBLN1, FGFBP1, FHL1, FIS1, FLNA, FOS, FOSB, GABARAP, GEM, GJA1, GLUL, GPNMB, GPX3, GREM1, GSN,
GSTA4, H3-3B, H4C3, HBEGF, HEBP2, HIGD1A, HLA-DRA, HLA-DRB1, HLA-DRB5, HOPX, HSP90AB1, HSPA8, HSPB1, IER2, IER3, IGF1, IGFBP4, IGFBP5, IGFBP7, ITM2B, IVL, JUNB, KLF10, KLF4, KLF6,
KLK10, KLK11, KLK12, KLK13, KLK8, KRT1, KRT10, KRT13, KRT15, KRT4, KRT6A, KRT6B, KRT6C, LAPTM4A, LCN2, LGALS1, LGALS3, LGALS7B, LMBRD1, LMNA, LPAR6, LTBP2, LTF, LY6D, LYPD3,
MAFF, MAL, MAOB, MAT2A, MATN2, MEIS2, MGST3, MIR22HG, MMP2, MT1E, MXRA7, MYH11, MYL6, MYL9, MYLK, NBL1, NDUFA13, NDUFB2, NDUFC1, NFKBIA, NOP53, NR4A2, NSA2, ODC1, OLFM4,
OLFML3, OSR2, PALLD, PAM, PAMR1, PBX1, PCP4, PDGFD, PDZK1IP1, PERP, PFDN5, PLPP3, PMP22, PPL, PPP1R3C, PSMD6, PTGDS, QARS, RAB25, RACK1, RHCG, RHOA, RHOB, RND3, RNH1,
RPL10A, RPL11, RPL12, RPL13, RPL13A, RPL13AP6, RPL14, RPL15, RPL17, RPL18, RPL21, RPL22, RPL26, RPL29, RPL3, RPL30, RPL32, RPL35, RPL36AL, RPL4, RPL7A, RPL8, RPL9, RPLP0, RPLP0P6,
RPS12, RPS13, RPS14, RPS14P3, RPS15, RPS16, RPS17, RPS25, RPS26, RPS27A, RPS29, RPS3, RPS3A, RPS5, RPS6, RPS7, RPS8, RPS9, RPSA, S100A14, S100A4, S100A7, S100A9, SCEL, SCGB2A1,
SEC31B, SELENOP, SERPINB1, SERPINB3, SERPINB4, SERPINF1, SFRP1, SFRP4, SGK1, SIK1, SLURP1, SPARCL1, SPINK5, SPON2, SPRR1A, SPRR1B, SPRR2B, SPRR2C, SPRR3, SRP14, ST13, TAGLN, TGM3, TIMM8B, TIPARP,
TMA7, TMEM59, TMPRSS11D, TMPRSS11E, TOMM7, TRIB1, TRIM29, TSPO, TUBA1A, TXNIP, UBC, UQCR11, UQCRB, UQCRQ, VAMP8, VIM, VSNL1, YPEL5, YWHAZ, ZFP36, ZNF185

Gene set: cervical cancer DOID-4362 human GSE9750 sample 617
Study: GSE9750
